Perhexiline-320 mg/kg in CMC-Rat-Liver-5d
Rattus norvegicus, Enrichr library DrugMatrix

Set type: genes differentially expressed in rat or human cells and tissues after a compound
Resource: https://ntp.niehs.nih.gov/drugmatrix/

Up-regulated or higher (290):
Abcb11, Abcb6, Abcc2, Abhd14b, Ace, Acox2, Acsl4, Acsm2, Adamtsl4, Ak3, Akap4, Akr1c14, Akr1d1, Akr7a3, Alas1, Alcam, Aldh6a1, Ammecr1l, Ang, Aox1, Ap2m1, Apcs, Arf4, Arg1, As3mt,
Tat, Atp5f1a, Atp5mc2, Atp6ap2, Atp6v1a, Avpr1a, Baat, Banf1, Bri3, C1qb, C3, Ca3, Ccl22, Ccs, Cd14, Cd53, Cd63, Cdh1, Cdip1, Cdo1, Cebpa, Cenpi, Cept1, CES5, Cfi,
Chpt1, Churc1, Cisd1, Clic2, Clta, Cltc, Cnn3, Commd5, Cp, Csad, Cth, Ctsc, Cxxc5, Cyb5a, Cycs, Cyp1a2, Cyp2a2, Cyp2c22, Cyp2c6, Cyp2e1, Cyp3a18, Cyp3a23-3a1, Cyp51, Cyp7a1, Dapk1,
Ddc, Dgat2, Dio1, Uox, Dpp4, Dpyd, Dram2, Dsp, Dus1l, Dusp2, Dusp7, Ebp, Ece1, Eif2s2, Eif5, Emc3, Enpp2, Enpp3, Ephx1, Esd, F5, Fads1, Fbxo9, Fdft1, Fmo1,
Fmo3, Fmo5, Ftcd, Fth1, Furin, Gabarap, Gamt, Gjb1, Glul, Glyatl2, Gne, Gnpnat1, Gpnmb, Grhpr, Gsta2, Gstm1, Gsta3, Gusb, Haao, Hacl1, HIAT1, Hibadh, Hmga2, Hmgb1, Hmgcs1, Hnrnpf,
Hp, Hpn, Hprt1, Hrg, Hsd17b2, HSD3B, Icam1, Idi1, Il1rap, Il6r, Inhbe, Itih4, Jade1, Kcna2, Klf15, Klf9, Klkb1, Kmo, Lamp1, Lamp2, Larp4b, Lcat, Lgals8, LOC120101643, LOC679725,
Lrpap1, Lyplal1, Mal2, Man1a1, Manba, Maob, Marchf6, Mat1a, Mfsd2a, Mgat3, Minpp1, Msmo1, Mtarc2, Mtpn, Mvk, Ndufb11, Ninj1, Nit1, Nlrp6, Nme3, Nop9, Npc2, Nptxr, Nr1d2, Nrbp2,
Nudt4, Nupr1, Orm1, Pabir1, Pah, Park7, Pbld1, Pck1, Pcsk7, Pecr, Pgk1, Pgrmc1, Pigr, Pitpnb, Plbd2, Plekhb1, Plpbp, Plpp3, Pls3, Pold4, Polr2i, Pon1, Pon2, Popdc2, Ppp4r3a,
Prodh1, Prodh2, Prps1, Psenen, Psma1, Psmb10, Psmd2, Psmd6, Psme2, Puf60, Rab11a, Rab5if, Rad23b, Rapgef4, Rbbp7, Rbp1, Reep6, RGD1564906, RGD1565157, Rhot1, Rida, Rnase4, Rnf128, Rnf130, Rnpc3,
Rpl6, Rps3a, Rpsa, RT1-Da, Sat2, Sc5d, Sdc2, Sdcbp, Sds, Sec11a, Selenof, Selenop, Serp1, Serpina3m, Serpind1, Sert1, Sft2d2, Slc10a1, Slc2a2, Slc37a4, Slc38a3, Slc40a1, Slc6a13, Slc8a2, Slco1a1,
Smim14, Smpdl3a, Snw1, Srsf5, Ssx2ip, Stat3, Stbd1, Stmp1, Sub1, Sult2a1, Tacr1, Tcp1, Tmed2, Tmem176a, Tmem205, Tmem256, Tmem38b, Tnf, Tpsb2, Tram1, Tsen34, Tsku, Tst, Txnip, Tyrobp,
Ubl3, Ubqln1, Ugdh, Ugp2, UGT1A6, Ugt2b15, Upb1, Usp33, Vdac3, Vegfa, Wdr83os, Ybx1, Yipf1, Zfand6

Down-regulated or lower (310):
Abat, Abcc6, Abhd8, Acaa1b, Acaa2, Acad8, Acadl, Acadm, Acads, Acadvl, Acat1, Acly, Acox1, Acsl1, Acta2, Acy1, Adh1c, Adhfe1, Adora3, Adtrp, Aifm1, Akr1a1, Alas2, Alb, Aldh3a2,
Ankrd13c, Apoa1, Apoa2, Apoa5, Apoc1, Apoe, Arap1, Atf3, Atp5mc1, Atp5mc3, Atp5pb, Atp5po, Bckdhb, Bkgd, Bmal1, Bmp1, Bsg, Btg2, C4bpb, Canx, Carhsp1, Cavin3, Ccl6, Ccz1, Cd302,
Cd74, Cdc50a, Cela1, Chkb, Cisd3, Clec4f, Clpx, Cmbl, Cmpk1, Cmtr1, Col4a1, Comt, Cope, Cops9, Coq3, Cox5a, Cox7b, Cpb2, Cpt1a, Cpt2, Creg1, Creld2, Crem, Crot, Csrp1,
Cyp2c11, Cyp2f4, Decr1, Depp1, Dlc1, Dmgdh, Dnaaf9, Dstn, Echdc2, Echs1, Eci3, Egfr, Ehhadh, Enc1, Enpep, Ergic1, Erp29, Etfb, F10, Fabp1, Fabp7, Fads2, Fasn, Fbp1, Fgb,
Fh, G0s2, G6pc1, Gars1, Gbe1, Gc, Gck, Gckr, Gda, Gfm1, Ghdc, Gldc, Glod5, Gls2, Gnmt, Got2, Grpel1, Hacd2, Hadh, Hadhb, Hal, Hao2, Helz2, HIST1H4B, Hmgn1,
Hsd17b6, Hspa5, Hspa8, Hspe1, Ibsp, Ifrd1, Immt, Inmt, Insig2, Isca2, Itih3, Itm2c, Ivd, Kdelr1, Khk, Kynu, Ldha, Ldhal1, Ldhd, Lgalsl, Lias, Lipc, Lman1, LOC302085, LOC685548,
Lrp1, Ltbp4, Manf, Map2k5, Mbl1, Mdh2, Mfn2, Mgat4b, Mgmt, Mgst1, Mif, Mlycd, Mpp1, Mpst, Mrpl16, Mrpl28, Mrpl32, Mrpl9, Mrps23, Mrps5, Mrps7, Msrb1, Mtarc1, Ndufa3, Ndufb7,
Ndufs2, Ndufs7, Necap1, Nfe2l2, Nipsnap1, Nipsnap3a, Nit2, Nme2, Nnt, Notch2, Nr1h4, Nrep, Osgin1, Otc, P4hb, Papss2, Parp16, Pccb, Pdia3, Pdia4, Pdk4, Pemt, Pex11a, Pfdn5, Pgam1,
Pgap6, Pgls, Pgrmc2, Phb2, Phlda3, Pklr, Pmvk, Pnrc1, Pop5, Ppa1, Ppif, Ppp1r3c, Prdx4, Prph, Psma6, Psmb2, Psmb7, Pts, Pttg1ip, Pxmp4, Pyroxd2, R3hdm2, Rab38, Rack1, Rarres2,
Rbis, Rcl1, Rnf8, Rpl10a, Rpl12, Rpl32, Rps10, Rps11, Rps17, Rps19, Rps20, Rps6, Samm50, Sar1b, Sccpdh, Sdf2l1, Sdf4, Sdhb, Sec11c, Secisbp2l, Serpina11, Serpina3c, Serpina3n, Serping1, Serpini2,
Shfl, Shmt2, Sigmar1, Slc16a1, Slc22a1, Slc22a7, Slc25a20, Slc25a30, Slc39a4, Slc46a1, Smad5, Smpd1, Sod1, Sod2, Sorbs1, Sparc, Spp2, Srd5a1, Srrm2, Ssr2, Stac3, Stard10, Stmn1, Suclg1, Sult1a1,
Sult1e1, Tars1, Tbca, Tgoln2, Timm10, Timm23, Timm8a1, Tln2, Tmbim6, Tmed7, Tmed9, Tmem135, Tmem14c, Tmem50a, Tmt1a, Tpt1, Trap1, Trir, Tsc22d1, Tspan31, Ttc13, Ttn, Tubb4b, Txn1, Txndc15,
Uqcrc2, Urah, Use1, Usp18, Vnn1, Vps51, Vtn, Wfdc2, Xpc, Znrf1
